Organism: Homo sapiens
Source: Harmonizome dataset NIBR DRUG-seq U2OS MoA Box Gene Expression Profiles
Set type: drug perturbation
Association: gene-drug perturbation associations by differential expression of gene following drug perturbation
Measurement: gene expression by RNA-seq

Increased expression (93):
- RPL38 (ribosomal protein L38)
- ATP5F1E (ATP synthase F1 subunit epsilon)
- ATOX1 (antioxidant 1 copper chaperone)
- RPS29 (ribosomal protein S29)
- RPS21 (ribosomal protein S21)
- C19orf33 (chromosome 19 open reading frame 33)
- UBL5 (ubiquitin like 5)
- RPLP2 (ribosomal protein lateral stalk subunit P2)
- FAU (FAU ubiquitin like and ribosomal protein S30 fusion)
- UQCR11 (ubiquinol-cytochrome c reductase, complex III subunit XI)
- ROMO1 (reactive oxygen species modulator 1)
- UQCR10 (ubiquinol-cytochrome c reductase, complex III subunit X)
- RPL31 (ribosomal protein L31)
- RPL35A (ribosomal protein L35a)
- RPS14 (ribosomal protein S14)
- RPS15 (ribosomal protein S15)
- RPS27 (ribosomal protein S27)
- LGALS1 (galectin 1)
- RPL35 (ribosomal protein L35)
- ELOB (elongin B)
- TMSB10 (thymosin beta 10)
- RPL18A (ribosomal protein L18a)
- RPL37A (ribosomal protein L37a)
- RPL27 (ribosomal protein L27)
- TIMM8B (translocase of inner mitochondrial membrane 8 homolog B)
- MYL2 (myosin light chain 2)
- RPS27A (ribosomal protein S27a)
- RPS17 (ribosomal protein S17)
- RPL34 (ribosomal protein L34)
- MRPL52 (mitochondrial ribosomal protein L52)
- RPS3 (ribosomal protein S3)
- RPL37 (ribosomal protein L37)
- RPL41 (ribosomal protein L41)
- NDUFAF8 (NADH:ubiquinone oxidoreductase complex assembly factor 8)
- RPL36 (ribosomal protein L36)
- UQCRQ (ubiquinol-cytochrome c reductase complex III subunit VII)
- NDUFA11 (NADH:ubiquinone oxidoreductase subunit A11)
- RPL13A (ribosomal protein L13a)
- RPS19 (ribosomal protein S19)
- RPS5 (ribosomal protein S5)
- PFDN5 (prefoldin subunit 5)
- NDUFB9 (NADH:ubiquinone oxidoreductase subunit B9)
- PSMB6 (proteasome 20S subunit beta 6)
- MRPL41 (mitochondrial ribosomal protein L41)
- COX7A2 (cytochrome c oxidase subunit 7A2)
- UBC (ubiquitin C)
- MRPL14 (mitochondrial ribosomal protein L14)
- RPS10 (ribosomal protein S10)
- MZT2B (mitotic spindle organizing protein 2B)
- NDUFS5 (NADH:ubiquinone oxidoreductase subunit S5)
- RPS24 (ribosomal protein S24)
- POLR2L (RNA polymerase II, I and III subunit L)
- RPL27A (ribosomal protein L27a)
- DMAC1 (distal membrane arm assembly component 1)
- S100A2 (S100 calcium binding protein A2)
- RPS23 (ribosomal protein S23)
- TSTD1 (thiosulfate sulfurtransferase like domain containing 1)
- RSL24D1 (ribosomal L24 domain containing 1)
- RPL28 (ribosomal protein L28)
- COX5B (cytochrome c oxidase subunit 5B)
- NDUFB7 (NADH:ubiquinone oxidoreductase subunit B7)
- NME1-NME2 (NME1-NME2 readthrough)
- CENPX (centromere protein X)
- NAA38 (N-alpha-acetyltransferase 38, NatC auxiliary subunit)
- SSR4 (signal sequence receptor subunit 4)
- RPS18 (ribosomal protein S18)
- MRPL54 (mitochondrial ribosomal protein L54)
- ATP5MF (ATP synthase membrane subunit f)
- TMEM9 (transmembrane protein 9)
- SELENOW (selenoprotein W)
- C12orf57 (chromosome 12 open reading frame 57)
- CISD3 (CDGSH iron sulfur domain 3)
- BOLA2B (bolA family member 2B)
- RPS15A (ribosomal protein S15a)
- RPL19 (ribosomal protein L19)
- RPL32 (ribosomal protein L32)
- COX6B1 (cytochrome c oxidase subunit 6B1)
- SNRPD2 (small nuclear ribonucleoprotein D2 polypeptide)
- UBA52 (ubiquitin A-52 residue ribosomal protein fusion product 1)
- RPL18 (ribosomal protein L18)
- UQCC3 (ubiquinol-cytochrome c reductase complex assembly factor 3)
- NDUFA9 (NADH:ubiquinone oxidoreductase subunit A9)
- S100A9 (S100 calcium binding protein A9)
- NDUFA3 (NADH:ubiquinone oxidoreductase subunit A3)
- BLVRB (biliverdin reductase B)
- RNASEH2C (ribonuclease H2 subunit C)
- GSTP1 (glutathione S-transferase pi 1)
- RPS12 (ribosomal protein S12)
- PHPT1 (phosphohistidine phosphatase 1)
- ATP5MG (ATP synthase membrane subunit g)
- NDUFB4 (NADH:ubiquinone oxidoreductase subunit B4)
- RPL30 (ribosomal protein L30)
- TIMM10 (translocase of inner mitochondrial membrane 10)

Decreased expression (15):
LRRC37B, FHL2, KPNB1, LIN9, TAF1D, PMEPA1, ZNF740, APEX2, TLN1, POLR1A, NFKBIA, TUBB6, ARF1, COL1A1, IGSF8

Gene list: BA-13-CC32_0.01uM
Dose=0.01uM, [(3R)-1-[2-oxo-2-(pyrimidin-4-ylamino)ethyl]-1-azoniabicyclo[2.2.2]octan-3-yl] 2-hydroxy-2,2-dithiophen-2-ylacetate, Muscarinic M3 Antagonists;Muscarinic M1 Antagonists;Muscarinic M2 Antagonists targeting CHRM3 (Novartis, 86611385)
Link: https://pubchem.ncbi.nlm.nih.gov/compound/86611385
